# PTAFR

Organism: Homo sapiens
Source: Harmonizome dataset LINCS L1000 CMAP CRISPR Knockout Consensus Signatures
Set type: gene perturbation
Association: gene-gene associations by differential expression of gene A following perturbation of gene B
Measurement: gene expression by L1000 assay

platelet-activating factor receptor. This gene encodes a seven-transmembrane G-protein-coupled receptor for platelet-activating factor (PAF) that localizes to lipid rafts and/or caveolae in the cell membrane. PAF (1-0-alkyl-2-acetyl-sn-glycero-3-phosphorylcholine) is a phospholipid that plays a significant role in oncogenic transformation, tumor growth, angiogenesis, metastasis, and pro-inflammatory processes. Binding of PAF to the PAF-receptor (PAFR) stimulates numerous signal transduction pathways including phospholipase C, D, A2, mitogen-activated protein kinases (MAPKs), and the phosphatidylinositol-calcium second messenger system. Following PAFR activation, cells become rapidly desensitized and this refractory state is dependent on PAFR phosphorylation, internalization, and down-regulation. Alternative splicing results in multiple transcript variants. [provided by RefSeq, Aug 2011] (NCBI Entrez Gene Database, 5724)

Increased expression (249):
MAP7, SSBP2, SPINT2, DLK1, TSPYL5, QPCT, ADO, AUTS2, FIS1, TXLNA, AGR2, DACH1, MTCL1, SNX7, MAP3K5, GNG11, SORBS2, NEBL, PHACTR2, GPX3, SPINK2, ADGRG6, AZGP1, TBX3, ICA1,
SPRY2, GALNT7, CXCL12, MANSC1, ZBTB18, IRX5, FMO2, SRC, KRT18, KCNJ16, ZBTB20, CST3, RBPMS, PNKP, FGFR3, GRIA2, HHEX, RPS4Y1, SYNJ2, ELN, CTSZ, IL13RA2, FAM30A, SOX9, SMARCA2,
SYNE1, SERPINE2, DIXDC1, KAZN, RHOB, CD302, MYB, AMD1, MGP, AKR1C3, TRIM44, ROPN1B, RXYLT1, NFIB, PRUNE2, NAV2, SVIL, GUCY1A1, ADCY3, TBC1D9, KCNS3, MYO5C, ID4, PROM1, TRAF5,
PLXNC1, EEF1A2, KANK1, CDS1, PLCB4, CTSK, PPM1H, PDZRN3, ABHD2, BCL2, TPD52L1, TFF1, DUSP5, TM4SF1, CHI3L2, RRAGD, IGFBP6, DNAJC12, SLC46A3, QKI, CDC42EP3, ELF5, IGFBP4, LRP2, NRCAM,
CRIP2, DAB2, CGA, RNPS1, FHL1, EPB41L4B, LEPR, LTBP2, NOTCH2, OCRL, TGFBI, TTC39A, GNG12, FRY, HOXC6, ST3GAL5, VPS13C, SPOCK1, NACC2, FGF13, NID2, OLFM4, ACAT2, PACSIN2, SLC27A2,
BUB3, SLC37A1, DPYSL2, REPS2, PTP4A2, ABCA2, ALDH2, ARHGAP29, CDH3, MED13L, TCIM, CYB5R2, ANGPT1, COL4A3, MYBL1, ERBB2, ALDH3A1, VCL, MFAP2, ULK2, RAB8A, NEFH, GNA11, PYGB, ASB13,
BMP6, TBC1D4, KCNE4, PRKACB, PDK3, SERINC5, BSPRY, PDGFRA, RUFY3, MARCKSL1, MYO6, LY75, NR2F2, SLC5A6, PXDC1, PGAM1, NFASC, DACT1, EFNB2, AKAP10, SIDT1, ALCAM, SFRP1, CLU, FBLN5,
UCHL1, KANK2, ABLIM1, MB, GOLGA8H, CBX5, GATA3, LDLRAD4, CDKN1C, TNKS2, CYFIP2, KRT19, CDK19, ARHGAP22, ZSCAN18, SLC26A2, CUL4B, TULP4, SH3TC1, CEP15, ITGA8, ELK3, PER3, EEIG1, EXOSC4,
CHMP6, RPS6KA2, NRIP3, FAR2, HS3ST1, ITGBL1, ASCL1, PMP22, SLC17A3, TNFSF13, MACROD1, RBMS3, PLXND1, SPINT1, HGSNAT, CXCR4, FBP1, RAB11A, PTER, CTBP2, MOK, LZTFL1, SOSTDC1, LGALS1, COQ8A,
LONP2, PDHX, WWTR1, PRKCZ, SERPINB6, NDRG2, RHOBTB3, NTRK2, COL2A1, VANGL1, HEPH, AKT3, PFKP, NUCB1, DNAJB14, NPY1R, ATP8A1, TBC1D16, GRAMD1B, PHYH, BEX4, PCSK1, VCAM1, RASIP1

Decreased expression (250):
S100A8 S100A9 CXCL8 EIF5 SLPI HSPB1 RGCC NUDT9 CXADR SERPINB2 BCHE S100A2 PRTN3 NVL ALOX5AP CLEC2B HS2ST1 GRB7 SLC16A1 MECOM CHN1 C3 MT1X EGR1 BTG3
SST H1-2 KRT5 KRT14 LCP1 SLC2A5 FGG VEGFA ZNF395 LINC00623 S100A4 ELANE INAVA CCL20 ANXA1 DEFB1 ZNF281 DIPK1A BCAT1 KRT17 MAL HSPE1 LRRFIP1 H2BC5 CA2
IL1RN SPRR1B MT1G VSIG4 DAXX CYP1A1 HSP90AA1 MMP10 SERPINB8 WDR7 MUC16 LRRC17 S100A7 MAFB SERPINH1 BPHL C14orf132 IFITM3 CAMK2N1 LRIG1 EVI2A SEC62 FGB FOXO1 CNIH4
MPHOSPH6 ISG15 ITGAM SDHD KRT6A FOXG1 KLK10 DDIT3 SCGB2A1 CXCL10 EIF2S3 SCNN1A HSPD1 MT1E JPT1 CSTA RAB9A EREG MMP1 SPINK1 TNFSF10 MT1H ASS1 IL1R1 DHRS9
FGA H2AC6 CP MT1HL1 INHBE FGFR2 GTF2B WT1 HSPA1A TREM1 CNTN1 MT2A ANKRD11 UCP2 KLF5 TMBIM1 IFIT1 CSRP3 SLC12A8 LIF MAIP1 PRSS21 EGR3 PSAT1 MATN2
DCBLD2 PLPPR4 PIGP ATP6V1C1 TIMM22 ERGIC2 DUSP12 MT1M S100A14 GADD45A INHBA SNHG32 IVNS1ABP AQP9 ALOX15B TGFB3 NCF2 CXCL14 CCL4 C7 HAL FBXL12 PPIG HSPA6 MMP8
METTL5 CTSG H2BC9 KLK8 COL3A1 HSPA13 TMPRSS4 MT1F TMEM45A TFRC MIR22HG IFI30 PDZD2 KRT1 GLUL L1CAM CFD SLC31A1 MME NEU1 CSNK1A1 CLDND1 SNX13 BAG2 KPNA4
PTPRZ1 APOB IGFBP2 TRIM29 DDT TMSB15A HSPH1 KLK11 ZNF195 CYTIP FGL1 NSG1 CD14 MAP1LC3B KLF6 PI3 PRNP HP1BP3 GPR88 PECR TM4SF4 PCK1 KRT10 LRP4 FDX1
TUBB2A CLEC5A TXNL1 GNAS SNTB1 CPM MSX1 CSTB ARNT2 AQP3 SSR1 MICB RGS4 ANXA3 GABPB1 EFNA1 GPNMB EXOC5 BAMBI MBD2 ZFP36L1 XIC TWSG1 STXBP6 GNA13
PSMA1 SPP1 ORM1 ZNF706 SLC39A14 RRM2 EGFL6 MEN1 FABP5 NOLC1 GBA1LP CCK RARRES2 MRPL18 SPARCL1 UPK1B CLIC5 GRB2 SEMA3A SFN ABCG2 TSLIG2 CGGBP1 SHC1 GNMT

Link: https://ncbi.nlm.nih.gov/gene/5724
